Nf-Kb Bcl3 Density Turnover GSE125153 1
Mus musculus, Enrichr library RNAseq Automatic GEO Signatures Mouse

Study: GSE125153
Set type: genes differentially expressed between conditions of a GEO RNA-seq study

Up-regulated or higher (250):
Notch3, Slc22a2, Plpp3, Gpc6, Acad10, St8sia2, Heg1, Angel1, Msl3l2, Slc38a2, Mmp11, Pnma8b, Apln, Sel1l3, Efnb1, Scn2b, Irx1, Bmp3, Ppp1r3c, Tmem94, Ror1, Efnb2, Il1rl2, Lpl, Dchs1,
Col24a1, Alpl, Zfp423, Tnfaip6, Ca3, Tnnt3, Adgrg2, Gm44954, Ptgfr, Lifr, Rab9, Akt2-ps, Apba1, Foxn3, Sema3f, Tbx4, B3galt2, Sncaip, Hoxd8, Plxnd1, Tacc2, Hp, Efemp2, Ralgds, Runx1t1,
St6galnac6, Efcab7, Tmem26, Cyp39a1, Cdk19, Nsg1, Ntrk2, Mgst1, Septin4, Irx3, Tbkbp1, Lgi2, Sall2, Mtfp1, Fzd1, Clec14a, H1f2, Thbs3, Mbd4, Bmf, RP24-229E19.1, BC022960, Cdh13, Zbtb8a, Sfrp1,
Ksr1, Spry2, Ldb1, Ntn1, Svep1, Gng8, Kcnn3, Hoxd4, Abcd2, Twist2, Fras1, Sbk1, Vstm5, Hs6st1, Col23a1, Pou3f4, Mybpc1, Aoc3, Osr2, Sema4c, Pdxk, Maob, Ssbp4, Vegfd, Zfp61,
Npr3, Acad12, Zfp36l1, Avpr1a, Nhsl1, Cebpa, Id4, Zfp395, Myh8, Col28a1, Epb41l4b, Gpsm2, Tgfbr3, Otor, Abca1, Pparg, Ephb4, Thy1, Ripor3, Zfp74, Lhx8, Fzd4, Mab21l2, Ppargc1a, Dact1,
Cfb, Meis2, Vegfc, Xpc, Gas1, Echs1, Tub, Dock1, Tnnt1, Adamts15, Efemp1, Tmem98, Acvr2a, C4b, Ndnf, Cttnbp2, Gab1, Slit3, Gpc3, Blvrb, Marchf3, Ebf2, Irx2, Nfib, Gpsm3,
Sspn, Opcml, Ptgir, Slc47a1, Tnfrsf19, St3gal1, Mfap5, Slc10a6, Zfp454, Smo, Grik1, Adamts9, Gata6, Lrfn1, Fst, Iqsec1, Gpi-ps, Twist1, Cebpd, Tmem35a, Vrk3, Mgam, Emb, Sned1, Zfp14,
Lingo1, Fndc4, Dpysl4, Galnt9, Prelp, Pnkd, Mmp19, Ostn, Rnf157, Prickle1, Ear2, Tnfaip2, Rhbdl3, Rbpms, Ccdc88c, Gm12573, Tmem176a, Pde11a, Vstm2a, Edn1, Pth1r, Pkdcc, Dlk1, Tlcd2, Sv2a,
Adgrd1, Ptgdr, Hoxd9, Adam12, Hsd17b1, Acss3, Chl1, Pdgfra, Svil, Zcwpw1, Cd248, Ramp2, Actn3, Gm13301, Prss12, Fbxo46, Nos3, Adamts5, Adamts1, Apoe, Tspan11, Col27a1, Plekhg4, Gatb, Serinc5, Frmd3,
Zfp964, Anks6, Igsf3, Ebf1, P4htm, Vldlr, Colgalt2, Rcor2, Cracdl, Snx33, Tbxa2r, Smarcd2, Tmem132a, Mef2c, Cbx6, Atp1b2, Gpr27, Dzip1, Guf1, Lama4, Sntg2, Prr16, Serpina3n, Klf15

Down-regulated or lower (250):
AC149090.1, Actg1, Actr2, Actr3, Adam8, Adap2, Adcy8, Afg2a, Akap12, Akirin1, Ank, Ankrd1, Anks1b, Ano3, Anxa1, Anxa5, Aopep, Ap1s2, Apol10b, Aqp5, Arhgap22, Arhgap8, Arhgef5, Arl6ip5, Arl8a,
Arpc5, Arsj, Dok1, Asap1, Atp8b4, BC100451, Bdkrb2, Bdnf, Bmal1, Btaf1, C1ql3, C5ar1, Cald1, Capg, Castor1, Ccnd1, Ccnd2, Cd80, Cdc42bpa, Cdk18, Cdk6, Cfap157, Chrna1, Chst7, Ciapin1,
Clec5a, Cmklr2, Col4a1, Col7a1, Coq10b, Coro1c, Coro6, Cpe, Crct1, Csrp1, Cx3cr1, Cyrib, Diaph2, Dnttip2, Dock5, Dusp3, Dynlt3, Eea1, Eif1a, Eif5, Enpp1, Epb41l4a, Epha1, Ercc2, Erfe,
Erf, Fam107b, Fam177a, Fam177a2, Fam219a, Fam98c, Farp1, Fbxo32, Fermt2, Fgfbp3, Fhl2, Flrt2, Flt4, Foxp1, Fzd6, Gabrb1, Gars1, Gask1b, Gatm, Gchfr, Gdf6, Ggct, Gjb2, Glipr1, Gm16867,
Gm18190, Gm21451, Gm8349, Gnb4, Got1, Gpat3, Gpi1, Gpr84, Gprc5a, H60b, Hspbap1, Ide, Il7, Ilk, Itga6, Itpr3, Jph2, Kcnk2, Kcnn4, Kctd5, Klc3, Klf10, Klhdc8a, Lancl3, Ldb3,
Ldlrad4, Lif, Lmod1, Loxl2, Lpcat2, Lpp, Lrrc8d, Lrrfip1, Ltbp1, M1ap, Macir, Map6, Mapk13, Masp1, Mcf2l, Mfge8, Mgat5, Mob3a, Mpzl3, Msx2, Myh11, Nap1l2, Nipal1, Nipal4, Nnt,
Nr2f2, Tec, Nudt19, Oaf, Pakap, Pals1, Pappa, Papss2, Pbp2, Pcgf5, Pde8a, Pdgfc, Pdlim1, Pdlim5, Pdlim7, Perp, Pgam1, Pi4k2b, Pigz, Pkp2, Pla2g4c, Plekhb2, Plekhn1, Plekho2, Plk3,
Plpp2, Pmepa1, Prrg4, Psmd8, Pstpip1, Ptk2b, Ptpn7, Ptpre, Rab3b, Raet1e, Rasa1, Rasa4, Rem1, Rhoh, Riok3, Rmc1, Rprm, Schip1, Sema3a, Sema7a, Serinc2, Serp1, Serpinb6b, Serpinb9b, Sfmbt2,
Sgms2, Sh3bgrl2, Sh3glb1, Skil, Slc16a11, Slc20a1, Slc25a13, Slc41a2, Slc48a1, Slc4a7, Slco1a5, Smg9, Snx7, Sorbs1, Spata13, Specc1, Speer3, Srp54a, Srp54b, Sync, Tbc1d1, Tbc1d2, Tbc1d30, Tead4, Tes,
Tiparp, Tjp2, Tle1, Tmem200a, Tnfrsf11a, Tor4a, Tpd52, Trpv2, Ttc39b, Tuba4a, Ubash3b, Ube2g2, Uchl1, Ugcg, Unc13c, Unc45a, Usp15, Wsb2, Zc2hc1a, Zdhhc2, Zfp111, Zfp27, Zfp526, Zfp974, Zic5
